Organism: Homo sapiens
Source: Harmonizome dataset LINCS L1000 CMAP Signatures of Differentially Expressed Genes for Small Molecules
Set type: small molecule perturbation
Association: gene-small molecule associations by differential expression of gene following small molecule perturbation
Measurement: gene expression by L1000 assay

Increased expression (27):
- ARMCX2 (armadillo repeat containing X-linked 2)
- BCL2 (BCL2 apoptosis regulator)
- CARMIL1 (capping protein regulator and myosin 1 linker 1)
- CDKN1C (cyclin dependent kinase inhibitor 1C)
- CYP1B1 (cytochrome P450 family 1 subfamily B member 1)
- CYP4B1 (cytochrome P450 family 4 subfamily B member 1)
- EPCAM (epithelial cell adhesion molecule)
- FAM171A1 (family with sequence similarity 171 member A1)
- FXYD2 (FXYD domain containing ion transport regulator 2)
- H1-2 (H1.2 linker histone, cluster member)
- H2BC5 (H2B clustered histone 5)
- HDGFL3 (HDGF like 3)
- HSPB8 (heat shock protein family B (small) member 8)
- L1CAM (L1 cell adhesion molecule)
- MECOM (MDS1 and EVI1 complex locus)
- NAP1L1 (nucleosome assembly protein 1 like 1)
- PCP4 (Purkinje cell protein 4)
- PENK (proenkephalin)
- PLAC8 (placenta associated 8)
- PLCB4 (phospholipase C beta 4)
- PSPH (phosphoserine phosphatase)
- PTHLH (parathyroid hormone like hormone)
- TNFSF10 (TNF superfamily member 10)
- TRIP6 (thyroid hormone receptor interactor 6)
- TUSC3 (tumor suppressor candidate 3)
- UCHL1 (ubiquitin C-terminal hydrolase L1)
- WFDC2 (WAP four-disulfide core domain 2)

Decreased expression (32):
IQGAP2, HMGCS2, 1060P11.3, VDAC1, FHL1, ENC1, SPON2, CD99, SLC1A1, CXCL8, CLU, TXNIP, ABCC3, AKAP12, ENDOD1, TM4SF1, IL1R2, IER5, MAGEA3, SERPINB2, CAST, PDLIM5, LOXL1, IARS2, IGFBP3,
CCDC86, MAFF, APOC1, LGALS3, NEAT1, MAGEA6, HLA-DQA1

Set: BRD-K73368362_BIX-02189_HEPG2_24_h_3.33_um
